# Methazolamide

Organism: Homo sapiens
Source: Enrichr library LINCS L1000 Chem Pert Consensus Sigs
Set type: genes differentially expressed after treatment with a drug or compound
Resource: https://maayanlab.cloud/sigcom-lincs/#/Download

Up-regulated or higher (249):
JCHAIN, NACC2, RERE, C1QA, OBSL1, ILF2, NELFB, KIF20A, KRT7, PLAC8, IFI16, ACTN1, PRKACB, SIX2, PRUNE2, EDEM1, NBEA, DCLK1, FHL1, MEIS2, SMC2, TNC, CCT5, CKS1B, SASH3,
PUM3, PTGER4, KCNMB1, MCM3, CLEC10A, TOP2A, COL4A5, APOBEC3B, YME1L1, APP, ERH, GALNT14, ITGA8, NETO2, IKBKE, YWHAQ, TFEC, CCR2, TCF7L1, RNASE6, PFN1, COL4A6, TGM2, NUSAP1, ADGRA3,
CCNA2, HMMR, DCPS, CYP1B1, CXCL12, MRPL4, PRMT1, ST6GALNAC5, DNAJB6, CD81, NXN, TRIB3, FABP6, IFT57, TARP, PRR15L, RAD23B, BAZ2B, ACP2, C2CD2, NPR3, ADARB1, SUPT16H, FKBP4, DNM1L,
PIK3CD, OSBPL10, NDUFA9, NR2F1, ADGRL2, WT1, SLC25A6, RNF167, MRPL12, NUP107, FCER1A, GANAB, RAN, MAGOH, GNAL, CD1E, CCT2, MAGEA3, METTL17, ADGRE1, MSMB, INAVA, ADIPOQ, PMM2, KANK2,
TAF15, SPON1, SLPI, RRM2, RFC2, CENPF, LONP1, TNFSF10, NUCKS1, MAP7, FKBP1A, PFKM, CES1, KAZN, MS4A1, NUAK1, TAGLN2, PEA15, DPYD, CP, INPP5A, PEG10, WEE1, CPVL, LDHB,
KIF14, PRC1, LSP1, RNF146, FUS, C7, NR2F2, ADH1B, MARCKS, SSBP2, HLA-DQB1, NCKAP1L, NOTCH2, LMOD1, TSPYL5, ARHGEF7, ADAMTSL3, NVL, BLNK, TES, RTN1, MAGEA6, AAGAB, RUNX3, TNS1,
MCTP1, MEIS1, CXCL9, PYROXD1, VLDLR, SEMA4D, SOCS2, TLR4, IFITM3, CASP8, QTRT1, TUBA1A, PLIN1, NFKBIE, CLNS1A, ARHGAP44, CPB1, RMND5B, ARNT2, TNFAIP2, HOXB2, ATXN10, LMNB2, NREP, CD40,
SSX1, FBXL12, ANKRD10, SH3BGRL, FSD1, KCNK3, ANP32A, FMO3, FZD2, GABRP, PXDN, MMP2, PCSK1, GPR18, FCER2, IGFBP2, DENND1B, TYMS, SHMT2, CDC42EP3, MRPS12, NPTX2, DMXL2, PRPF19, PRKAR2B,
AUTS2, LAPTM4B, CLSTN1, TFAP2C, RPA2, SEC24C, DNAJA3, IRF8, GNAS, CKB, FPGS, REEP1, PDAP1, CD70, SMAD1, GALNT7, MAGEA4, UBE3B, BIRC5, APEX1, MCOLN1, VTCN1, MAGEB2, CASP3, EXT1,
UBP1, ORC1, NFATC4, MAGEC2, TMSB15A, FOLR1, ZWINT, TRIB2, MAGEA12, GRIA2, DLST, TMEM158, PBX1, LGALS2, SRSF1, PHB2, GUCY1A1, CCL19, SNRPE, CD8A, HSD17B6, WFDC2, SOX11, CBS

Down-regulated or lower (249):
EIF1AY, DPEP1, MMP1, MSX1, AREG, KCNJ15, RGS2, FCGBP, MAB21L2, COQ8A, IFI6, GPM6B, STC2, MDK, PTCH1, RCN3, LXN, AOC1, SCD5, TREM1, SLC12A2, KDM5D, MATN2, SPP1, OLFML3,
UPP1, SLC75A1, CYP26B1, XAF1, ABCC3, IGBP1, RAMP1, ADGRG2, PRKCQ, EEF1A2, VIL1, RPA3, TF, MYBPC1, CHMP6, TOB1, DLK1, TIPARP, ABCG2, HEBP2, TUBB2B, CLEC11A, FGL1, RCAN1, CCL20,
SLC30A1, ADI1, ENPP1, MX2, RELN, MAP1LC3B, PEG3, FERMT1, TSPAN7, ANKRD11, BDH2, PI3, S100B, ACTA2, CA4, LRP8, DYNLRB1, CEMIP, KIAA0040, EPS8L3, PLPPR4, PDLIM1, CNOT4, MT1H, ZFP36,
OAS3, BAMBI, MAPK13, LYZ, DDX3Y, VPS28, CEACAM1, BCL2A1, MCUR1, TGIF1, SPRY2, RPS27L, NMRK1, MAN1A1, GSTM3, MINK1, KRT23, S100P, CXCL5, SERPINA5, ANXA1, IFIT1, MEF2C, LAMC2, FBN2,
ISG15, CLIC5, SNAI2, TSC22D3, CLC, IFIT3, OPHN1, S100A8, VEGFA, CAMK2N1, PAMR1, IL1R2, PLP1, TCN1, CEACAM5, RALB, NUTF2, ATP1A2, AK1, STOM, PMP2, LPAR1, GPX2, EAPP, ZNF423,
EMP1, MT1G, BTG1, LAMA3, PCSK5, MMP3, TBCA, TWIST1, RRAGD, IFI27, MTUS1, MT1M, CFD, IGFBP6, CD99, CST1, SATB2, LGALS4, SERPINA1, TBX3, NT5E, GSTO1, PTGS2, CLEC2B, FABP1,
TMEM59, MGP, TRIM29, SCML1, RPL36, FOXF1, GJA1, RNASET2, NDUFA3, COL5A2, CXCL8, PHF1, MMP12, ANXA4, ZNF395, HAL, RNF128, PTPRE, IL1R1, FCGR3B, DUSP6, ZNF331, GALNT10, CXCL3, MXI1,
SGK1, PPBP, GALNT6, SELE, MME, BPHL, HOPX, ECM1, ALDH5A1, GLA, MT1X, DOK5, FCGRT, KRT20, DNAJB9, TCTN2, PCOLCE, SERPINB1, CDKN1A, PIPOX, CIAO3, SAT1, RPS4Y1, TYRP1, RAB11FIP1,
CXCL14, ACKR3, CD9, MT1F, FTH1, ASS1, TFF3, HSPA2, ELOB, KLK11, BAALC, HOMER1, F3, ADIRF, FAR2, STEAP1, CEBPB, AQP1, HBEGF, CYBA, COX5B, KDSR, ITGA6, NQO2, F2RL1,
DBI, ZNF586, SLC2A3, DKK1, TSPAN8, KLK6, ACSL5, RBBP4, MDM2, WIF1, TUBB2A, TYROBP, KLK10, TOMM20, YPEL5, HSPA8, S100A9, CEACAM6, RGCC, COX7A1, SPINK1, TXN, PLXNA1, TNFAIP6
